Organism: Homo sapiens
Source: Enrichr library Sciplex Drug Perturbation Signatures 2025
Set type: genes differentially expressed after treatment with a drug or compound
Resource: https://jaspar.elixir.no/

Up-regulated or higher (497):
SETX, KRT81, LIMK2, SRGAP1, FANCI, KRT80, H3-3B, LURAP1L, CDK4, SACK1H, RHOC, LY6E, MACF1, CSNK1G1, PGRMC1, ZSWIM6, RABGAP1L, DNAJC5, NEDD4, GDF15, KPNA6, FOSL1, RNGTT, MLEC, CLDN4,
DPYD, AHDC1, HEXA, SMG5, USP32, RPS6KB1, PIP5K1A, SLC12A2, MCL1, WDFY3, MREG, CYRIB, RPS6, COQ8B, RPS5, CEP290, NECTIN2, CLU, FKBP15, MRTFA, EIF2AK1, WDR20, ETFA, POLH, DAAM1,
RANBP10, TBCD, ACTG1, ACOX1, SDC4, CUEDC1, BRMS1L, RPS27A, DENR, ELL2, EXOC6B, THRB, UBR3, RPL18, DIP2B, SDC1, SKIL, DSPP, ASCC3, WDR44, DHX32, CST3, PITPNC1, HSPB1, HSPD1,
ZFR, PIKFYVE, ANXA2, OS9, B4GALT1, MXD4, FDXR, AGPAT2, BRI3BP, MGLL, DRAM1, DIAPH3, ABR, PPP2R2A, ITPRID2, ARID4A, BICD1, ZNF106, CDPF1, RPL34, DFFA, AP1S3, RNF150, MED13, CAPN8,
PTPN13, EIF5B, PKN2, FBXO28, NSD1, TOM1L2, DHDDS, NIBAN2, YME1L1, SMURF2, ABCC3, ARHGAP24, UBL4A, MON2, SAP130, TNIK, RC3H1, DDB2, TKT, SFSWAP, ALCAM, E2F7, TBC1D8, CENPP, ACTN1,
S100A14, SPAG9, BRD2, N4BP3, WSB1, BAZ1A, LYST, KPNA1, VMP1, RHOD, PHLDA2, EYA2, PNKD, SUSD6, RPL23, ARRDC1, TAPBP, TOGARAM1, PROC, CERT1, RPL29, FBXW4, ERC1, SPATS2L, ITGA3,
MVD, S100A11, PACS1, PSMD4, BCL2L1, PRKCA, CKAP4, ATXN7, GRID1, CYTH1, FDPS, CAPNS1, PMEPA1, PHPT1, MAP4K5, CMBL, ATP6V0E1, TNFRSF12A, COX8A, CCNI, ZNF83, DENND1A, METTL8, RPL6, GPRC5A,
KYNU, PRKRIP1, PSMD6, CPA6, DIP2A, GPR137C, DCAF5, GREB1L, BRWD1, ABHD3, LOC112694756, VPS13C, PEAK1, GALNT10, YIPF2, ADGRG6, DCLK1, CHD9, BTBD7, NCOA3, CIZ1, MAP2K4, ACBD6, DNPEP, VPS45,
RPL31, CAPN1, MDGA2, DICER1, EXD3, RPL14, ITFG1, UBAP2, VPS8, JMJD1C, ARPC2, MARK3, KTN1, CYFIP1, LYPD3, UBR1, LRP10, ZZEF1, PCSK6, TPT1, ZFYVE16, HOOK2, EPPK1, LCOR, ABCA12,
MYH14, HELZ, UBA52, PXDN, HDLBP, BMPR2, SPTBN1, WAC, LITAF, FAM91A1, FLNA, APBB2, TSPAN14, COBLL1, SMIM14, PREX1, RPL8, SF3B2, NFAT5, CBFA2T3, PLEKHA5, PPP3CA, SPDEF, HIPK1, REV3L,
NECAB1, TPST1, DST, MDM2, INVS, N4BP2L2, CTNND2, PSMD8, OCIAD1, CTTN, PSME4, RAB7A, SUCO, KRT18, SLC43A2, RPL37A, ABCA5, RAB14, IDS, UACA, TMEM40, ZFAND6, MYO1E, STAT3, LYRM2,
ARHGEF3, ZNF652, GET3, RBMS1, PRKAG1, ORAI2, PTK2, ARPP19, WDR81, PKM, USP8, MBNL2, NELFCD, PSMB5, RPS2, TRIM56, UNC13D, UBE2H, PLXNB2, FTL, TOP1, SQSTM1, TOB1, RERE, CCT7,
CEP128, GNAS, NDUFAF6, RSL24D1, PGPEP1, KCNK15, FNBP1, PSMB4, TTC3, TAOK1, STAG2, SDF4, GAN, PSMD12, BACE1, MCC, BRK1, BSG, RAB31, RSF1, SEZ6L2, CDC42SE1, USP11, ATOSA, MICALL2,
MYCBP2, SEPTIN9, APRT, PHTF1, FBH1, PHLDA3, PLEC, PRKD2, HIPK2, TAC4, RPS17, TCAIM, SETDB1, STX16, LRRC8A, PPP1R13B, CASK, HDGFL3, TASP1, LGALS12, SPAG1, CYFIP2, ARHGAP10, UGGT2, GSTM3,
NBEAL1, PTPN12, LMNA, HSPA5, KIAA1217, MORF4L2, SMG6, SLC38A9, TUBB4B, AKAP13, IMMP2L, KDM5B, ITGB4, PFN1, EEF1A2, LPP, PCNX2, FOXO1, ITGAV, USP34, ADGRV1, KCNK6, SYT12, ARL15, GPATCH2L,
GBE1, ACYP2, ASAP1, ELOVL7, RTN4, TPD52L2, MRPL13, RPS3, PRKAR1A, RPLP0, CHD8, GLCCI1, CORO1B, ABHD11, SLC35F5, ARL8B, RPS4X, PPDPF, AKAP10, PCDHB16, RPL15, NACC2, LRPAP1, RPL13A, CLTB,
GGA3, RPS20, CHFR, ASS1, CAMK1D, RPS19, MUSK, HSP90AA1, BAIAP2L1, CDR2, APPBP2, MAP4K3, NFATC2, MAP7, LTBP1, RPS15, SYTL1, SLC4A2, UBA6, UBXN4, MAN1A2, EIF4EBP1, IKBIP, INTS6, BCAS1,
PRICKLE2, GSN, TAF7, KANSL1L, LRCH1, AP2M1, ABAT, RPS28, TAF2, LAMC1, S100A10, ACER2, TLK1, DNAJC22, WNK1, WIPI1, RPL3, ERBB4, TMTC1, PAWR, NHS, ITGB6, CD151, AGAP1, TMC4,
SNTB2, PALS1, OSBPL9, RMDN1, SESN1, ZKSCAN1, POLK, CLTC, GATAD2A, EPS8L2, POLDIP3, HLA-E, CLSTN1, PPM1D, CEMIP2, HS6ST3, FSTL3, PIGU, SFXN5, FNDC3B, USP3, MTG2, PERP, KDELR1, PABPC1,
TUBA1B, RPS21, PDIA4, ZNF217, CD59, GNPTAB, COPE, PCYT1A, RRM2, COQ10B, CYB5B, HECTD2, IQANK1, SMAD3, WDFY1, SESN2, CCSER1, REXO2, LGALS3, INPP4B, PTPRK, NCAPG2

Down-regulated or lower (496):
ABL1 ACACA ACAP2 ADAMTS19 ADAR ADCY1 ADCY9 AFG2A AGR2 AHNAK AKAP9 ALDH6A1 ALMS1 AMMECR1 ANK3 ANKRD26 ANKRD50 ANKS1B ANLN AOPEP APP AREG ARHGAP5 ARID1A ARID2
ARL13B ARL3 ARMC9 ARSG ASAP2 ATAD2 ATL3 ATRAID ATXN7L1 AZIN1 BANP BARD1 BCAP31 BCAS3 BCAS4 BICRAL BMP2K BMPR1A BRD3 BRD8 CA12 CALCR CAND1 CANX CAPZB
CARMIL1 CCDC170 CCDC88C CDK13 CDK7 CDV3 CDYL CELSR2 CENPE CENPF CEP350 CFDP1 CGN CHD1L CHD4 CLDN3 CLIC1 CLIC4 CNNM2 COG5 COPB1 COX6B1 COX6C CPT1A CREB1
CSNK2A2 CTBP2 CTDSPL2 CTSD CUX1 CXXC5 CYB561 DAG1 DBF4 DCAF1 DCPH1 DDAH1 DEK DENND4A DGCR2 DIP2C DIS3L2 DMTF1 DNAJB6 DNMBP DOCK6 DOP1B DPH6 DSCAM DSTYK
DTD1 DTNBP1 DYRK1A EEF2 EEIG1 EHMT1 EIF2AK2 EIF3A EIF3B EIF3E EIF4G1 EIF4G3 ELAPOR1 ELP2 EMC3 EMCN EMP2 EMSY ENOX2 ENPEP ENTR1 ENTREP1 EPC2 EPHA4 EPN2
EPRS1 EPS8 ERP44 ESR1 ESYT1 EZH2 FAM168B FAM193B FAM20B FANCC FARS2 FARSB FCF1 FLOT1 FOXK2 FREM2 FTO FUT8 FZR1 G2E3 G3BP1 GABPB2 GAS2L3 GATA3 GFRA1
GGA2 GID8 GLRA3 GMDS GMEB1 GNA14 GNAI3 GNAQ GNB1 GPATCH2 GPATCH8 GPC6 GPR137 GRB2 GREB1 GRHL2 GSPT1 GTF3C2 H1-10 H1-3 H2AJ H4C3 HACL2 HDAC4 HEATR6
HECW2 HERC4 HIF1A HM13 HMBS HMGB1 HNRNPA2B1 HNRNPC HNRNPF HS3ST3A1 HSP90B1 HSPA8 HSPA9 IFI27 IFI6 IGF1R IGFBP5 ILF3 IPO7 IRS1 JAK1 JARID2 JUP KANSL1 KARS1
KAT6B KAZN KCTD3 KDM6A KIF13A KIF14 KIF2A KLC1 KPNA2 KRIT1 KRT19 KRT8 LAMA5 LAMP2 LAMTOR1 LARGE1 LARP1 LDLR LDLRAD3 LEO1 LLGL2 LMNB1 LNPEP LRBA LRIF1
LRIG1 LRP1B LYPD6 MALRD1 MAML3 MAP3K1 MARCHF6 MAZ MBD4 MCM6 MCM9 MED12L MED13L MED27 METAP2 MGP MIDEAS MIS18BP1 MKI67 MKLN1 MMS19 MMS22L MORF4L1 MPHOSPH9 MPP2
MROH1 MRPL3 MRPS35 MSH3 MSI2 MTDH MYB MYBL1 MYO5C MZF1 NAALADL2 NAP1L1 NARS2 NCAM2 NCOA5 NDE1 NDUFAF2 NDUFB9 NF1 NFIB NHERF1 NIPSNAP1 NMD3 NOP58 NPAS3
NPM1 NR2F2 NRCAM NRDC NRG3 NRIP1 NSD2 NT5C3A NUDC NUP210L NUSAP1 OGA OPA3 OTUD4 PAICS PAPOLA PARD3 PARD3B PARD6B PARN PATJ PBX1 PBX3 PCDH7 PCGF6
PCLO PDS5A PGGT1B PHB2 PHF14 PHIP PICALM PIEZO1 PIGM PIK3R1 PIP4K2A PKIB PKP4 PLCB1 PLCH1 PLEKHA7 PLK2 POGZ POLD3 POLR2A PPIB PPP3CB PPP4R2 PRC1 PRDM2
PRKCE PRKDC PRLR PRP4K PRPF8 PRRC2B PRSS23 PSD3 PTBP1 PTBP2 PTGES3 PTPRF PTRH2 PUM2 PUM3 PUS7 QKI R3HDM1 R3HDM2 RAB11FIP1 RAB11FIP3 RABEP1 RABEPK RACK1 RAD23A
RAD51B RALY RANBP9 RARS1 RASGRP1 RBBP6 RBL1 RBM15 RBM3 RDX RERG RHOBTB3 RMND1 RNASE12 RNASE3 RNF13 RNF130 RNF168 RPRD2 RPS12 RPTOR RSBN1L RXRA SACK1B SAMD12
SAPCD2 SCARB2 SCCPDH SCD SCFD2 SDK1 SEC11A SEC63 SEL1L SEMA3C SENP5 SEPTIN6 SET SETD1B SF1 SF3B1 SFTPA2 SFXN2 SGCG SHISA9 SHTN1 SIAH2 SLC11A2 SLC1A5 SLC24A3
SLC38A1 SLC39A11 SLC39A6 SLC6A14 SLTM SMARCB1 SMARCC1 SMG1 SMYD3 SNX14 SPICE1 SPNS1 SPPL2A SPPL3 ST8SIA4 ST8SIA6 STARD13 STC1 STC2 STIP1 STK24 STX8 SULF2 SVIL SYNPO2
SYPL1 SYTL4 TANC2 TARBP1 TBC1D5 TBC1D9 TBL1X TBL1XR1 TCF7L2 TCFL5 TET2 TFF1 TGFB2 THADA THBS1 THEM4 THOC2 THRAP3 THSD4 TIMELESS TMCC1 TMED10 TMEM120B TMEM150C TMEM164
TMEM209 TMEM64 TMPO TMTC2 TOP2A TPBG TPD52L1 TPM4 TRAF3 TRERF1 TRIM33 TRIM37 TRIP12 TRIQK TRPM7 TRPS1 TSC22D1 TSEN2 TTC17 TUFM TXNIP UBAP2L UGCG UGGT1 UQCRC1
USP13 UTP20 VDAC2 VPS13B VTI1A WASF2 WDHD1 WDR33 WWOX WWP1 WWP2 XBP1 XPO1 YWHAE ZBTB35 ZDHHC20 ZMYND8 ZNF236 ZNF33A ZNRF1 ZRANB3

Gene list: MCF7 RALTITREXED 100NM 24H
